folic acid 100 nM GSE68651 mcf7:209
Homo sapiens, Enrichr library MCF7 Perturbations from GEO

Study: GSE68651
Set type: genes differentially expressed in MCF7 cells after a perturbation
Resource: http://www.ncbi.nlm.nih.gov/geo/

Up-regulated or higher (321):
RPL21 NDUFS5 ADRM1 DYNC2I2 NOP10 RNF7 PRDX1 COX8A ACTG1 SEC61G EDF1 ARCN1 TMEM123 KRT81 METTL5 MRPL12 SUZ12 TOMM40 H3P6 APRT BTF3 LAMTOR5 NHP2 ATP5PB NANS
NOP58 AP2S1 RPS6KA4 HSP90B1 CMC2 COX7A2 COX17 FASN GINS2 CST3 RHEB ITGAE NEDD8 METAP2 AP1S1 H19 GLRX3 CHRNA5 PSMD1 TUBB4B COXFA4 PSMA6 LY6E ATP5F1EP2 RPS11
ILF2 RPL29 ERAP2 ETFA NAXE RPL18 DDOST MRPS6 NAA10 CA2 RPLP2 MYL12A BMS1P1 DYNLT1 DAD1 GRWD1 GPAA1 COX4I1 MCUR1 RPL24 SEM1 RPS26 RPL41 PFN1 IER3
RPLP0 NDUFA3 MAGT1 SIVA1 C11ORF48 RPS20 CDK2AP1 SNORA12 BASP1 CTXN1 H2AC18 SEC61B PSME4 SRSF2 MALSU1 EMC3 CLPTM1L FAM120A PRMT1 RPL22 DSTN SSBP1 POMP CHP1 MRPL41
TIMM9 SNRPB2 RALB CCT8 ATP5F1C DKC1 ECHS1 TUBA1C TUBA1A VMP1 PNPO IL18 HINT1 HDGF ACTB ARHGDIA LAMTOR1 RPS9 RPSA S100A10 SPCS1 RNU6-15P GAL LSM7 SNHG6
CYB5B H2BC12 NRIP1 SET POLR2G CHCHD2 COX5A S100P CCDC59 GRPEL1 POLR2I TUFT1 COQ2 RAD51C POLE4 CYC1 PCLAF PSMC2 GLRX5 YTHDF1 BEX3 PSMD7 NDUFB7 TIMP1 TXNDC17
RPL13AP20 RBM3 H2AC19 ATP5ME EMC7 RPS25 NOL11 SNRPD2 COX6B1 RPS29 RAB8A ATP5MG SLC35B1 DDA1 MRGBP TECR HNRNPAB RPF2 NOP16 PTBP1 F2R EPAS1 HENMT1 ZMAT3 ELOC
RPL15 CHLSN MRPL20 PSMB7 CENPB RPLP1 CHCHD10 TRMT112 CDKN3 RPL35A MRPL54 SRP19 GGA1 SNRPA1 HNRNPD SF3B4 C9orf78 PSMB4 PLA2G10 NDUFB10 PSMA4 RPS24 GTF3A RPS21 MED6
IMPDH2 AIMP2 ATIC NME1-NME2 ALDOA RPS7 RPL36AL SLIRP SAT1 CYBA RPL19P12 HSPE1 RPS13 NT5C3A LOC729603 MGP RPS26P11 PSMD6 PA2G4 TOMM5 CAMK2N1 SUMO3 RXYLT1 SPINT2 CAPNS1
EPB41L4A-AS1 XPNPEP3 ENO1 TMEM59 EEF1G BUD23 CIB1 MRPL21 BCAS1 YBX3 SOD1 IRF2BPL NDUFB3 TRIP6 MYH9 MRPL33 TGFBI ERH SAE1 LDHA RPL8 TMSB4X CTSD CIRBP GNL2
TIMM23 CD2BP2 PGD CALM2 CAPZA2 DCTPP1 LDOC1 CLTB RNU6-1 DDX21 UQCRFS1 TOMM6 PITX1 FAU NUCLEOLIN STUB1 UCHL3 HDDC2 MRPS21 NDUFS3 RPS5 UBE2T ATP5PO CIAO2A ARF5
H2AZ1 SNRNP25 ATOX1 BZW2 EIF3H MRPL51 PIEZO1 KPNB1 SDF2L1 SEC11C PSMA3 PPP1R14B RPL13A NSUN2 SLC25A1 SF3B5 ELOB ADSL RPL36 EIF3K IAH1 UBE2C DDX18 UQCRQ KRT19
UTP4 LSM3 TMED3 RPL7A SNRPF NDUFAB1 ASNSD1 SHMT2 SNHG5 NME4 RN7SL1 FIS1 GNG10 SLC52A2 SAC3D1 RPS15A OAZ1 ENY2 KRT80 EEF1A1 PSME2

Down-regulated or lower (279):
PABPC1, UQCRBP1, GCN1, SNRPG, PERP, PTGES3, MYB, AKR1D1, AFF4, SRRM2, ARL6IP1, CA12, RPS14, DARS1, RMND1, SULF2, WDR54, DBNDD1, CDH1, NUCB1, FLJ43681, PTBP3, SHCBP1, AARS1, RPL37A,
MDH2, RPL18A, RPL31, ESR1, LRRC74BNL, ALDH9A1, CDIPT, RPS28, CHMP4A, SERPINA3, LGALS1, HEBP2, SQSTM1, MT2A, HIBADH, PMS2P4, APPBP2, IARS2, PSMB1, KCNH6, EVL, SLC38A2, DNMT1, TEAD2, RPS2,
CDC25B, GAPDH, RPS27, SMIM14, SLC25A5, TM9SF2, LTA4H, ROCK2, ELF1, RPL26, EIF3L, ZNF217, CCT3, NBPF10, SEC61A1, RPL35, LAIR1, GLA, HSP90AA1, ANKRD33, CDT1, PSMC3, UGDH, DDB1, RPL7,
RPL23, RPL9, NMD3, RACK1, COPRS, TMEM258, RPSAP9, YY1, LILRB3, GNAS, EEF1A2, RPS19, HSPA1A, TFF3, SLC16A12, AMY1C, TCEAL4, MTCH1, POLE3, BMP7, MYL6, SPTSSB, ANXA5, SLC71A3P, CARM1,
ANXA2P2, NCBP1, RAN, RPS16, SLC25A6, RPL12, BAMBI, PLOD1, CYP1B1, RPS3A, SERPINH1, QARS, HEY2, NR2F2, MT1A, MSH3, CXXC5, GHITM, DEK, RPL3, TSEN34, UQCRHL, PDCD7, ITPR3, RCC2,
NPC2, RNA28S5, SPSB3, SH3GLB2, RPS6KB1, RPL13AP6, PCBP1, SEPTIN9, ZFYVE21, RAD23A, YWHAQ, SPPL2A, PSMB6, SNX3, HNRNPA1P33, SLC7A5, ATP5PD, MDH1, DHX15, VPS51, TMEM183BP, NINJ1, RAB11FIP3, MLPH, RPL13,
H4C3, NBPF9, ATP5F1B, EIF3E, ORC6, RHOT2, CALM3, TUBA1B, EIF4E2, RPL39, ATP5F1E, RPL27A, PARK7, HSPA8, NDUFA13, PTTG1IP, RPL5, TUBB, AIDA, LXN, CCDC6, TFF1, ZDHHC7, ZFP36L2, SNAR-A1,
DDX5, LASP1, MARCHF7, PTPRF, HACD3, XBP1, THOC7, RTF2, OST4, TKT, CALM1, MSMB, GABPB2, NDUFB5, XRCC6, TPT1, BCYRN1, RPL10A, STK36, RRP7BP, BRD2, ATP6AP1, RPS17, RPS8, HSPA1B,
SF3B3, PABPC4, PTOV1, CD24, SGSM2, CEBPB, PRSS23, PJA2, EIF4A2, SPDEF, COX7A2L, SERF2, FARSB, VAMP8, RUSC1, KDM5B, CHMP1A, EIF3B, TUFM, STC2, BCAP31, SOX4, CLIC1, PPIC, NDUFB2,
RPS4X, HNRNPA1P10, NHERF1, EMD, IRAK1, CCND1, TACSTD2, DECR1, SNRPB, BNIP3, LAMA5, RPS12, CLCN7, C1QBP, MSH6, BBX, IFITM3, ARL2, AOC4P, COMMD3, CCNI, PCMT1, FAM177A1, CELSR2, CETN2,
RAB31, ESYT1, FLOT2, MKRN1, DNAJA1, COX6C, RPL6, JTB, PHGDH, NCOA4, RAMP2-AS1, RHBDF1, P4HB, RPL19, CDK5RAP3, RPL13AP3, RDX, HMG20B, TCAF1, RPL30, HSPH1, TST, ANP32B, CLIC3, IGFBP4,
HSPB1, TMSB10, JMJD8, RAB40C
